Set: Integrated Motif Activity Factors GSE104537 3
Species: Homo sapiens
Database: Enrichr library RNAseq Automatic GEO Signatures Human
Study: GSE104537
Set type: genes differentially expressed between conditions of a GEO RNA-seq study

Up-regulated or higher (250):
MMP3, ADCY3, MED24, HIF1AN, SPACA6, SLC68A1, RPAP2, KMT2D, ENTPD4, C3, STAG3, RHBDF1, CAB39, CFAP69, ZNF865, ZMYND15, PCNX3, MINK1, DDR1, C1R, ADAMTS5, POLR2A, NAGPA, EFHD2, SECISBP2,
ISLR, CHPF, PGF, SLC7A6, HOXC6, USP54, PRR14L, STEAP2, PGM1, RASL11A, CDK13, HRNR, FAM234B, SEMA3F, GBA2, TMEM94, NXPE3, BRINP1, CTB-16J4.1, PROB1, DTWD1, MAU2, TBC1D22A, ITGB4, ABCC5,
MAP2, CKB, ZC3H6, LRP1B, IFITM3, BRPF3, CERK, P4HTM, PLEKHH2, SLC9A5, TNS4, FAM227B, PCDHB4, ARID5B, COL11A2, PRRX1, ESPNL, H6PD, PPIL2, ARSD, CUL7, FGF10, TOR2A, GP1BA, RCBTB2,
PITPNA, ZSWIM6, SLC9A6, AL589743.1, DPP3, NIPAL3, IGSF8, PHB1P9, RP11-124L9.2, PTPRS, MYOCD, IRF2BP1, CYB561D1, TINAGL1, PFN1P2, RUNDC1, ADCY9, RAB11FIP1, SRGAP3, CTD-2583A14.10, GRIPAP1, MMP24OS, SEC24C, HOXA9, PCNX2,
TGOLN2, RP11-574K11.31, SLC35D1, DKK2, CEMIP2, PGAP6, SMPD1, ARHGEF17, STPG1, EIF3D, RP11-206L10.2, ITM2C, HPS1, RP11-411B6.6, RIC1, PCGF3, ERBB2, PLCD3, RUFY2, TRIM68, LCLAT1, ZKSCAN8, APH1B, PPP6R2, BRINP3,
ASPSCR1, FURIN, CLDN12, SNED1, ZNF688, ATG7, LPAR6, CNKSR3, CPT1C, SEMA4B, DNAH7, RRN3P1, SNX21, TTC12, AREL1, ZMAT1, HDAC1, TBC1D3K, TLR4, PON2, CXCL16, NUTM2A, HOXA3, PCDHB10, IFITM1,
DNM2, ADARB1, C4A, ATF6B, PLD3, SHROOM1, RPLP0P6, AC110926.4, DGCR2, CHMP1B2P, ZNF253, AP2A1, PTK2, GXYLT1, DNASE1, UHMK1, GNL1, SH2B1, FZD1, PLD1, PLEC, CPT2, SGSH, NARF, CDK5RAP3,
CCDC85A, LEMD2, ACSS3, RSPH3, GLIS1, SPRY1, ATG2A, CYP1B1, IL17RA, ZNF33A, PLCD4, TNXB, KIAA0319L, RHD, GOLGA8B, FBRS, EXTL3, VPS33A, MTMR14, GPRC5A, CITED4, RITA1, HOXA10, CSDE1, RBM8A,
ATAT1, HDAC7, DLST, POMGNT1, BAHD1, PTPN22, COL25A1, HYDIN2, MAPK8IP3, PLXNB1, ZNF587, KLHL17, TM9SF1, ZNF264, RSPO3, PLAGL2, KLRD1, ETNK2, C8orf58, BTRC, MYL12B, CCDC106, ALX4, OSBPL7, CRTC1,
LRRK2, FAM20B, IFITM2, HCN3, GAA, DUSP16, FBXL8, A4GALT, CFAP68, LETM2, CLU, PLEKHM1P1, PLA2G15, SOX18, DHRS12, NDNF, DUXAP9, SLC25A37, AP2A2, FOXK1, CLEC16A, CLEC11A, BCAM, RBM33, MATCAP1

Down-regulated or lower (250):
POMP, SFRP4, CAMTA1, CCNB1IP1, NIPSNAP2, IGF1, SEPTIN11, DNAJC13, GPC6, RBMS3, PTP4A2, PRKRA, SEL1L, CISD2, C14orf119, FTH1P3, FZD6, C19orf12, KCTD12, MTPN, GORASP2, AIDA, SPCS3, STYX, TUBB6,
HSPE1-MOB4, FMNL2, GATD3, GNG12, SLC25A40, ZNF271P, TXNIP, ATL3, CDIN1, ANP32A, CAP1, MFSD11, ANK2, EIF3J, SLC30A4, ADD3, STAM, ARPC3, RCOR1, PYGO1, PLB1, SNAPIN, SMU1, NSUN2, PDIA6,
RRAGC, COA6, SMYD3, RPN2, CHRDL1, CBFB, MASTL, MFAP1, POPDC3, COQ10B, ZNF410, SIRT1, NUP153, TXN, CD99, ELF2, ITGB1, RAB11FIP2, CYCS, NDUFV2, POMT2, ABCA1, APLF, ZRANB3, PKD2,
ZMPSTE24, MRPS28, TCAF1, MEIS2, CEP20, CALM1, EVI2A, PPIC, MAPK8, COX7A2, PDPR, UCHL5, VDAC3, TSEN15, MRPS35, SRPK2, MAPKAP1, DDX50, DR1, FTH1P12, SETD3, RPA1, FYTTD1, IFT56, RFFL,
MRGBP, MIMS1, STAG2, SSR3, ATF2, RDX, CHCHD4, SELENOS, CFAP20, HERPUD1, MRS2, BCL2L2, PRUNE1, CEMP1, ETFA, MANEA, SNX4, RCN1, HTATIP2, EMP2, TSR2, TM7SF3, CDC73, SDHB, INIP,
ZMYM2, EEF1AKMT2, AP3S1, CASK, ZFYVE21, HMGB1, MAP1LC3B, SAMD8, TMEM132B, APPL1, RCN1P2, ABHD10, GCSHP5, KCMF1, ADSS2, THUMPD1, MRPL15, SNX16, RFXAP, VLDLR, MRPL18, SELENOF, DENND6A, CHCHD3, MTAP,
AASDHPPT, ZEB2, COMMD8, NUP54, ALDH9A1, NETO2, CTD-2545G14.7, ATP5MK, ANAPC11, SLC25A43, PCBP1, CDS2, MAPK9, PPP2CB, SEPHS1, RIDA, RNF145, LYPLA1, ADAM10, MTCP1, UQCRFS1, IKBIP, CAPZA2, PANX1, POLR2M,
VAMP3, TCEA1, GTF2H2C_2, MIB1, GTF2E2, SEC63, SCML1, PPP4R3A, PNRC2, SLC2A1, CGRRF1, DNAJB9, VEPH1, MEAF6, SLC25A5, DGLUCY, ACSL3, HMOX1, MAN1A2, TSPAN6, GTF2A2, DDX1, GPX8, ALDH7A1, AKAP19,
PSMD14, TLK1, LBR, GAB1, ELOC, MEDAG, PCDHGA2, CTD-2370N5.3, BMP2K, PBX1, MTRF1L, SMC3, PTPN13, ACADM, SMC6, THAP12, AMACR, SELENOI, GMCL1, TRIM33, SLC35B1, ZDHHC7, DCUN1D1, STK24, ILRUN,
FBXL12, TSR3, PPP1CB, STRN, FKBPL, RABEP1, PDZD8, MOCS2, CDK19, RNF11, GOT2, BLTP3A, TNC, SRPRA, DPT, ZFYVE26, LSM3, ATF1, RAP1GDS1, NCKAP1, CASP7, ZNF738, EID1, BARD1, TRMT10A
